# gliquidone-7301

Organism: Homo sapiens
Source: Harmonizome dataset CMAP Signatures of Differentially Expressed Genes for Small Molecules
Set type: small molecule perturbation
Association: gene-small molecule associations by differential expression of gene following small molecule perturbation
Measurement: gene expression by microarray

Increased expression (100):
- HDAC7 (histone deacetylase 7)
- GTF2I (general transcription factor IIi)
- MCAM (melanoma cell adhesion molecule)
- PARP6 (poly(ADP-ribose) polymerase family member 6)
- LYPD3 (LY6/PLAUR domain containing 3)
- TMEM63A (transmembrane protein 63A)
- KCNIP1 (potassium voltage-gated channel interacting protein 1)
- FA2H (fatty acid 2-hydroxylase)
- SPACA9 (sperm acrosome associated 9)
- RBPMS (RNA binding protein, mRNA processing factor)
- DOCK5 (dedicator of cytokinesis 5)
- GGA2 (golgi associated, gamma adaptin ear containing, ARF binding protein 2)
- GATA2 (GATA binding protein 2)
- WNT10B (Wnt family member 10B)
- FABP4 (fatty acid binding protein 4)
- FYB1 (FYN binding protein 1)
- ADCY6 (adenylate cyclase 6)
- PLA2G5 (phospholipase A2 group V)
- CHST5 (carbohydrate sulfotransferase 5)
- NINJ1 (ninjurin 1)
- PTGIS (prostaglandin I2 synthase)
- MARS1 (methionyl-tRNA synthetase 1)
- SPOCK3 (SPARC (osteonectin), cwcv and kazal like domains proteoglycan 3)
- DLX4 (distal-less homeobox 4)
- SCN10A (sodium voltage-gated channel alpha subunit 10)
- SEMA3C (semaphorin 3C)
- PLD1 (phospholipase D1)
- PTPRU (protein tyrosine phosphatase receptor type U)
- KHDRBS1 (KH RNA binding domain containing, signal transduction associated 1)
- TSLIG2 (tRNA splicing ligase complex subunit 2)
- NF2 (NF2, moesin-ezrin-radixin like (MERLIN) tumor suppressor)
- RTEL1 (regulator of telomere elongation helicase 1)
- PML (PML nuclear body scaffold)
- DNAJC6 (DnaJ heat shock protein family (Hsp40) member C6)
- FLT1 (fms related receptor tyrosine kinase 1)
- WDR62 (WD repeat domain 62)
- SH3BP2 (SH3 domain binding protein 2)
- LRRK1 (leucine rich repeat kinase 1)
- RGCC (regulator of cell cycle)
- VEGFA (vascular endothelial growth factor A)
- ANGPTL4 (angiopoietin like 4)
- MAP7 (microtubule associated protein 7)
- MRPS12 (mitochondrial ribosomal protein S12)
- PEX5 (peroxisomal biogenesis factor 5)
- TNFSF12 (TNF superfamily member 12)
- TMF1 (TATA element modulatory factor 1)
- SLC6A6 (solute carrier family 6 member 6)
- KCNAB2 (potassium voltage-gated channel subfamily A regulatory beta subunit 2)
- ATP7A (ATPase copper transporting alpha)
- ITGA2 (integrin subunit alpha 2)
- ARNT (aryl hydrocarbon receptor nuclear translocator)
- IL1B (interleukin 1 beta)
- KAZN (kazrin, periplakin interacting protein)
- BCR (BCR activator of RhoGEF and GTPase)
- SCAMP1 (secretory carrier membrane protein 1)
- TNK1 (tyrosine kinase non receptor 1)
- PTGER3 (prostaglandin E receptor 3)
- CHST11 (carbohydrate sulfotransferase 11)
- ARHGEF4 (Rho guanine nucleotide exchange factor 4)
- ZNF783 (zinc finger protein 783)
- PRKCD (protein kinase C delta)
- WIZ (WIZ zinc finger)
- FLT3LG (fms related receptor tyrosine kinase 3 ligand)
- HOXB6 (homeobox B6)
- ATAD5 (ATPase family AAA domain containing 5)
- GPR107 (G protein-coupled receptor 107)
- IGLJ3 (immunoglobulin lambda joining 3)
- MIA2 (MIA SH3 domain ER export factor 2)
- ZNF41 (zinc finger protein 41)
- NPIPB15 (nuclear pore complex interacting protein family member B15)
- PCSK6 (proprotein convertase subtilisin/kexin type 6)
- ARTN (artemin)
- LAMA4 (laminin subunit alpha 4)
- MAPT (microtubule associated protein tau)
- PITX1 (paired like homeodomain 1)
- SMPD2 (sphingomyelin phosphodiesterase 2)
- LPIN1 (lipin 1)
- PHLDA3 (pleckstrin homology like domain family A member 3)
- KAZALD1 (Kazal type serine peptidase inhibitor domain 1)
- OAS1 (2'-5'-oligoadenylate synthetase 1)
- TIAM1 (TIAM Rac1 associated GEF 1)
- LRP1 (LDL receptor related protein 1)
- VCL (vinculin)
- CD47 (CD47 molecule)
- GPR85 (G protein-coupled receptor 85)
- KRT86 (keratin 86)
- CYP39A1 (cytochrome P450 family 39 subfamily A member 1)
- TSSK2 (testis specific serine kinase 2)
- PLIN2 (perilipin 2)
- MTAP (methylthioadenosine phosphorylase)
- SIGLEC6 (sialic acid binding Ig like lectin 6)
- HUWE1 (HECT, UBA and WWE domain containing E3 ubiquitin protein ligase 1)
- NFYA (nuclear transcription factor Y subunit alpha)
- KIR2DS1 (killer cell immunoglobulin like receptor, two Ig domains and short cytoplasmic tail 1)
- TASL (TLR adaptor interacting with endolysosomal SLC15A4)
- IFI44L (interferon induced protein 44 like)
- CDKAL1 (CDKAL1 threonylcarbamoyladenosine tRNA methylthiotransferase)
- PODXL2 (podocalyxin like 2)
- PPP1R12B (protein phosphatase 1 regulatory subunit 12B)
- CLPS (colipase)

Decreased expression (100):
PGCKA1 CRELD1 L2HGDH CBR4 TKFC STAR SH3TC2 ERCC6 H3C8 PLCXD1 CCN2 F3 FBXL2 DAAM1 NXPH4 HSD3B2 SMPDL3A EGF ACOT8 F2R WDR91 TRIM45 RAB3IL1 DNM1 ABI3BP
WNT7A MUTYH PDLIM2 CAPN5 NALF1 SNX10 PEX13 MON1B HLX HDAC5 FBXL15 CUL9 MRPL44 RNF121 DENND2B ZNF358 TMEM62 TMEM156 CYP17A1 INPP4B SLC25A10 MTERF1 ZNF580 PPP2R3B CHCHD7
ST3GAL5 EIF5A2 CXCL1 TBXAS1 PTX3 OTUD3 EYA4 NRSN2 GPR137B EAF2 LOC100127972 CDON IL18 POU2F1 LYPD1 ZNF84 CLDN15 FAM131B DLK1 GABPA PCOLCE NUDT6 SLC39A1 BNC2 MAPK12
TRIM66 AKR1B1 AGO1 IGFLR1 SLC12A8 C10orf88 NLRX1 NPR3 FAAP24 JUNB ZHX2 TYK2 HSPB8 PLCD1 FRAT1 ZNF804A TRAIP FOXJ2 NT5DC3 CINP COLGALT2 S100A3 ZFP36 CYP26B1 CHML
